Gene set: BRD-K46004847
Species: Homo sapiens
Database: Harmonizome dataset LINCS L1000 CMAP Chemical Perturbation Consensus Signatures
Set type: small molecule perturbation
Association: gene-small molecule associations by differential expression of gene following small molecule perturbation
Measurement: gene expression by L1000 assay

Increased expression (10):
CD8B, CLEC10A, XIC, MAP4K4, CD8A, CIITA, CCR5, NPPA, TPT1, BZW2

Decreased expression (13):
- VPS28 (VPS28 subunit of ESCRT-I)
- TCFL5 (transcription factor like 5)
- CHN1 (chimerin 1)
- CRYGA (crystallin gamma A)
- TMEM39B (transmembrane protein 39B)
- PPAT (phosphoribosyl pyrophosphate amidotransferase)
- APBB2 (amyloid beta precursor protein binding family B member 2)
- TPD52 (tumor protein D52)
- PRPF4 (pre-mRNA splicing tri-snRNP complex factor PRPF4)
- HOXA5 (homeobox A5)
- OR2B6 (olfactory receptor family 2 subfamily B member 6)
- NUP85 (nucleoporin 85)
- HACD3 (3-hydroxyacyl-CoA dehydratase 3)
